Organism: Homo sapiens
Source: Enrichr library LINCS L1000 Chem Pert
Set type: genes differentially expressed after treatment with a drug or compound
Resource: https://clue.io/

Up-regulated or higher (199):
ABCA4, ABI2, ACOX1, ACTG1, ACTL7A, ADAM12, ADAM23, ADCY9, AHCYL2, AKIRIN2-AS1, ALDH1L1, ALDH3A1, ALDH3A2, ALG12, ALG8, ALX3, AMACR, ANAPC5, ANK2, AOX1, AP2B1, AP2S1, APEH, APOE, APOOL,
ARHGAP19, ARHGAP22, ARHGEF3, ARIH1, ASB6, ATF5, ATP1B1, ATRX, ATXN2L, AVIL, BCL2L10, BCLAF1, BDH2, BHLHE40, BICD2, BRD3OS, BTF3P11, CA4, CACNB2, CACYBP, CAD, CAPN9, CAPZB, CASP6, CCDC144A,
CCDC15, CCL25, CCND1, CCR9, CD28, CD58, CDC14A, CDC40, CDH3, CDK13, CDK4, CEP76, CHAC1, CLN8, COL1A1, CPD, CPNE6, CPOX, CROCCP3, CTF1, CXCR4, CYP2E1, DDX18, DGAT1, DGCR6L,
DGCR8, DICER1, DLEC1, DLGAP4, DNASE1L2, DOK4, DOK5, DPT, DSG2, DSTNP2, DTL, DYRK2, EDEM2, EFNB2, EN1, EPRS1, FAM153A, FGFR2, FHL5, FKBP1A, FMO3, GAL, GALNT3, GART, GAS7,
GCLC, GET1, GFAP, GGT1, GGTLC1, GPATCH1, GTF3C2, GTPBP8, GYS1, HDAC6, HDGFL3, HECW1, HFE, HLF, HRAS, HSPH1, HUNK, HUS1, IDUA, IGLV6-57, IL17RC, IMPG1, INTS9, INVS, IPPK,
ITGA7, ITPK1, JAK3, KAZN, KCNN4, KCNQ2, KDM4A, KLHL27, KRT4, KRT5, LDLRAP1, LINC01565, LMX1B, MAGOHB, MAPRE3, MBD3, MELK, MLEC, MRPS12, MYO15B, NCR1, NOTCH1, NOVA2, NPM1, NPTN,
NR0B1, NR0B2, NTRK2, PATJ, PAXBP1, PCLAF, PDE3B, PGAM1, PLPBP, PLS1, PMM2, POLR2I, POU4F2, PPP1CA, PPP2R2D, PRAF2, PRPF18, PTGES, PTK2B, PTMA, PTPRF, PVR, QPCTL, RAB3GAP1, RBM12B,
RNF34, RUSF1, RUVBL1, SH3BP5, SMC1A, SYDE1, SYNRG, TAPBPL, TAX1BP1, TBC1D1, TCP10L, TFAP2A, TGFB2, TIMP3, TJAP1, TM9SF1, TMEM50A, UBE2C, VPS35L, WFDC8, WNT6, ZNF813, ZNF814, ZNF816

Down-regulated or lower (161):
ABCC3, ABCD1, ADAM18, ADAM3A, ADAM5, ADCK2, ADCY2, ADSS2, AKT1, ALG6, ALPL, AMPD2, ANGEL2, ANK3, ANXA11, AP3D1, APC2, ARHGDIA, ARRB2, ASB1, ASCC3, ASS1, ATP2B4, ATP4A, ATP6V0E1,
AXIN1, B9D1, BABAM2, BCLAF1, BRD4, BTC, BTD, BTN3A1, C11orf71, C14orf93, C2CD2, C6orf120, CALR, CAPN3, CASQ2, CBLB, CCDC25, CCDC59, CCDC81, CCL18, CCNC, CCNF, CCPG1, CD44, CD55,
CD7, CD86, CDH15, CDK16, CDKN1C, CDKN2A, CDKN2D, CDSN, CFLAR, CHD9, CHML, CHRNA4, CILP, CLEC7A, CLSTN1, CMAHP, COPE, CPS1, CREM, CSGALNACT2, CTAG2, CTDP1, CTDSP1, CTNND1, CTR9,
CXCR3, CXXC1, CYP1A1, DAXX, DHRS7B, DICER1, DNAJC22, DRAM1, DSC3, DUSP4, EID1, EIF3M, ELAVL4, ELOC, ESRRA, ESS2, EVA1B, FGA, FGFR1, FIRRM, FLAD1, FN1, FNDC4, FOS, FXR1,
GADD45B, GALE, GAPDH, GATD3, GGA1, GMFB, GNAS, GORASP2, GPATCH8, GRM1, GUK1, GULP1, GUSBP11, HAUS6, HAX1, HCG4, HGS, IDH3G, ISL1, KIFBP, LBR, LCOR, MAPK13, MAST2, MCUR1,
ME2, MEF2C, NALF2, NFATC4, NIBAN1, NKAPD1, NOP14-AS1, NTRK2, PDE4DIP, PHC1, PIGB, PPAT, PRCP, PSMC4, RALGDS, RETREG2, REX1BD, RFNG, RPN1, SLC2A6, SLC37A4, SLCO5A1, SNX6, SOX11, SPDEF,
SSBP2, ST3GAL5, STAT5B, TIMELESS, TIMM17B, TMEM268, TOR1A, TVP23B, UBE2J1, WDR83OS, XBP1

Gene list: CPC006 HA1E 24H-perhexiline maleate-10.0
